CDC42BPA
Homo sapiens, Harmonizome dataset LINCS L1000 CMAP CRISPR Knockout Consensus Signatures

CDC42 binding protein kinase alpha (DMPK-like). The protein encoded by this gene is a member of the Serine/Threonine protein kinase family. This kinase contains multiple functional domains. Its kinase domain is highly similar to that of the myotonic dystrophy protein kinase (DMPK). This kinase also contains a Rac interactive binding (CRIB) domain, and has been shown to bind CDC42. It may function as a CDC42 downstream effector mediating CDC42 induced peripheral actin formation, and promoting cytoskeletal reorganization. Multiple alternatively spliced transcript variants have been described, and the full-length nature of two of them has been reported. [provided by RefSeq, Jul 2008] (NCBI Entrez Gene Database, 8476)

Link: https://ncbi.nlm.nih.gov/gene/8476
Set type: gene perturbation
Association: gene-gene associations by differential expression of gene A following perturbation of gene B
Measurement: gene expression by L1000 assay

Increased expression (249):
WDR7, DNAJA3, MAP7, MICAL2, ADO, PDGFC, PPP3CA, CXCL13, COL4A5, SLC26A2, COL11A1, FN1, SEMA3C, AMIGO2, CLU, RGS1, ID1, CXCL9, MS4A4A, THBS1, CLEC7A, BASP1, HMGCS2, EHF, TXNDC9,
RIN2, CSF2RB, JCHAIN, JAG1, S100P, GUCY1A1, TNS3, ABCC4, HINT1, PRKACB, TMEM106B, SLC20A1, CHKB, TIMP3, SLC44A4, IL18, PON2, HTRA1, MAF, TARP, TFEC, SIK1, ANOS1, BMI1, LPAR1,
VCAM1, MSR1, FTH1, GIMAP4, PSMF1, LEPROTL1, GALNT1, GNG10, ADIRF, FUCA1, TOX3, SEC23A, GPX1, ADAMDEC1, EEF1E1, TM4SF1, MYH10, MARCKS, SNAI2, P2RY13, LXN, RPA3, RCN2, FIS1, TSPAN13,
CHST15, DYNLT1, PIP5K1B, SLCO2B1, CYBB, GZMA, CLGN, PFN2, MSMB, GZMK, INTS6, MARCHF1, PHACTR2, KRT7, CCL19, G3BP2, ANKMY2, RPS5, SERPINE2, DLEU1, PJA2, SLC14A1, FEZ2, SLC15A2, TIPRL,
SORT1, CXCL10, MRTFB, COMMD3, PRDX4, DMXL2, MAGEA3, TSPAN7, C1QB, CEACAM6, APOC1, ZNF512B, PBX1, RAD51C, NSL1, GIMAP6, PCTP, WFDC1, CD86, SCARB2, LYPLA1, VCL, EVI2A, UGT2B17, C1QA,
SHTN1, NXT1, COG7, ARPP19, COMMD10, PTK2, CST7, TSC22D1, EGR2, GPR65, CLEC4A, CXCL11, NACC2, LAPTM4B, SNRPG, IGSF6, NUP43, DNASE1L3, BCL2A1, STAB1, SEC24A, RPS4Y1, HLTF, UAP1, SAMSN1,
AHR, TMEM50B, DPYSL3, LOXL1, CTSK, EPHA4, BHLHE41, PRKCZ, GZMB, SAR1B, CCR5, PEX11B, LIMCH1, KIFAP3, RFK, SLA, GCLC, IARS2, NPY1R, PTGER4, CCNA2, FYB1, COL4A6, CKS2, BTBD1,
LRRC15, POGK, ENC1, COPS4, CTNNAL1, AVPI1, ENTPD4, FPR1, NGRN, C5AR1, ACSL3, CSRP3, LTF, ARHGAP29, BET1, SORL1, REEP5, CSTF2T, RABGAP1L, SMAD6, KLRB1, FKBP11, DAPK1, ASF1A, NUAK1,
OAZ3, SEMA6A, NPL, TMEM165, ANXA10, AKR1C3, TMEM230, ZCCHC2, YTHDF1, RBX1, HHEX, SPINK2, SGCE, GGH, BLTP1, RDX, TENT5C, RPS6KC1, SKP1, PSMD10, NXPE4, DEFA4, MNDA, LRRC17, SELE,
LAGE3, PCSK6, ABCG1, COG5, VEGFC, COX7B, ARL6IP5, HOPX, ODC1, CPVL, GEMIN6, ALCAM, SKAP2, ADGRG6, MGAT2, USP48, MN1, VAMP8, ENPP1, C1RL, PLXNC1, CLCN3, DRC9, CREBL2

Decreased expression (250):
MX1, IFIT1, ISG15, HSPB1, CRABP2, IFITM1, CXCL8, IFI44L, IFI44, IFIT3, PDZK1IP1, HOXC6, CLTB, IFI6, CA12, MX2, RTN2, LY6D, STC1, HERC6, CRYAB, TFF3, REG1A, MGLL, TFF1,
CXCL1, OLFML3, HSPB8, IFITM2, IGFBP2, APOD, CRABP1, AOC1, BEX1, ASS1, BST2, IFITM3, XAF1, SPINK5, LGALS4, IFI27, USP18, SERPINB4, KLK11, KLK10, MT1X, SSBP2, POSTN, NES, LCN2,
HERC5, PELI1, VSNL1, OSR2, CALB1, TCN1, OAS3, SPON2, SFRP1, LY6E, SCD5, HLA-B, GABRP, ELOVL2, FADS3, RHCG, DPEP1, S100A7, CHGB, UCP2, CXCL14, SDC2, MGP, DSG3, NTS,
OPHN1, HS2ST1, JUND, RIGI, INSR, IDH2, TPBG, LYN, DNAJB6, SNAP25, PFKFB3, EEF1A2, PDZK1, TUBB2B, CD74, ALDH3B2, TCTN2, BTG1, XIC, TMEM176B, HOMER2, IFI16, HSPA2, CALML3, NFATC3,
WNT4, PLK1, ADGRL2, MKNK2, GPC3, ADCY1, SPRR2B, SERPING1, ANXA9, AKAP12, CXCR4, SPRR1A, EHHADH, HLA-C, KLK13, DES, MT1HL1, SYBU, EDN3, EPHX3, MT1H, PTGER3, UBE2L6, CEMIP, PENK,
REG3A, SERPINB2, CFI, DEFA5, TMEM176A, EDNRB, AMDHD2, ADAMTS5, STAT1, GLDC, GSTT1, ANGPTL4, MAB21L1, CHRNA3, DUOX2, AACS, RAB11FIP1, IFIH1, SERPINB3, CHRDL1, STMN2, GABRE, HLA-F, ALB, IGFBP4,
TAOK3, BCL7A, RET, CALB2, ZHX2, VPREB3, DDX60, KRT15, PPP1R1A, IRF9, SELENOP, AZGP1, TPPP3, IGFBP5, OAS2, SPRR1B, MDK, SASH1, REG1B, TGFBI, SMAGP, DSG1, OASL, NEFM, KRT1,
TNIP1, SLURP1, ALDH2, ERP29, SCGB1D2, IRF7, THBS4, SEZ6L2, MVP, EPS8L1, SINHCAF, YBX3, ADM, GAB2, TAC1, INAVA, S100A10, NDRG1, MEN1, ZC3HAV1, MMP3, TWF2, PRODH, ACTG2, SLC35G2,
OAS1, PACSIN3, EEIG1, WFDC2, FGFR1, YES1, NREP, CLEC11A, CXCL5, KCNJ16, GBP2, DEFB4A, MT1E, MATN2, TLCD3A, PBX3, KRT2, FSD1, COL1A2, SSBP3, JADE2, ACTA1, ST3GAL6, WIF1, TMPRSS11D,
MAB21L2, PCSK5, RSAD2, PSMB9, CREB3L1, LAMA4, CD1E, MINDY1, ACSL1, IMPA2, FGF9, GALNT6, SF3A2, MKNK1, CHAC1, SERPINA5, DEPTOR, DIO1, RELN, CALR, TMEM132A, PSMB8, CCL20, RETREG1, ENPEP
